Organism: Homo sapiens
Source: CM4AI KOLF21J CRISPRi Gene Perturbation Atlas, Harmonizome

Up-regulated genes (314):
AADACL3, ABCA13, ABCA8, ACKR1, ADGRB1, ADH1A, AFP, AGPAT4, AICDA, AIPL1, AKNAD1, ALDH8A1, ALG10B, ALKBH2, ALX3, AMN, ANGPT4, ANGPTL3, ANKRD30A, ANKS4B, ANXA10, APOD, AQP3, ARMC3, ARR3,
ASB9, ATAD3C, ATP5MGL, AWAT2, B3GNT8, BHMT2, BNIP5, BSND, C1orf87, C22orf15, C22orf39, C3orf22, C5AR2, C5orf47, C6orf163, C7, C8orf82, CACNA1A, CACNA1B, CACNA2D4, CALML6, CARD18, CARNS1, CBY2, CD48,
CD79B, CDH2, CENPK, CES4A, CETP, CHRFAM7A, CHRNA6, CHRNB4, CHRND, CIMAP1B, CIMAP1D, CIMIP7, CKAP2L, CLEC19A, CLEC4D, CMPK1, CNTF, CNTN6, CREG2, CSMD3, CTXN2, CXCL13, CYP51A1, DBT, DMRT1,
DNAI2, DOCK8, DRD2, DSG3, EDN3, ELAVL4, ELMOD2, EML6, EMX2, EQTN, ERC2, ERFL, F2, FADS3, FADS6, FAM216A, FAM216B, FARP1, FAS, FER1L6, FGF21, FIBIN, FKBP1C, GCM1, GCSAML,
GGACT, GJD2, GJD3, GLYCTK, GOLGA8T, GPA33, GPATCH2L, GPR179, GPR21, GPR6, GPR62, GSTT2, H1-6, H2AC1, H4C6, HAS1, HDC, HHATL, HKDC1, HLF, HSPA1L, ICAM2, IL1B, IL4I1, INPP4B,
INSRR, INSYN1, IP6K3, IQCH, ISM2, ITGAM, ITGB7, ITIH6, KCNA6, KCND2, KCTD19, KHDC1L, KHDC3L, KLF18, KMO, KNG1, KRT222, KRTAP13-4, KRTAP5-11, LCNL1, LDHD, LDLRAD1, LEP, LHX6, LOC122526780,
LRRC43, LRRC71, LY6L, MASP2, MEN1, MESP1, MFGE8, MIER3, MINK1, MIP, MISP, MIXL1, MMP25, MOG, MPHOSPH8, MPIG6B, MS4A13, MSANTD1, MSX2, MYH4, MYL12A, MYO16, NACA2, NEK3, NGB,
NOTCH2NLR, NOTUM, NPIPB8, NPIPB9, NR0B1, NUP188, OCEL1, OCSTAMP, OLAH, OPRL1, OR14A16, OR2AT4, OR5K1, OR6A2, ORC5, OSBPL9, OSR2, OTULIN, PAX3, PCDH8, PCDHGA3, PCSK6, PDE6A, PDGFD, PDZRN4,
PEAR1, PIGW, PIGZ, PLA2G2A, PLCL2, PLD2, PLD6, PLEKHG7, PLN, PNLIPRP1, PNLIPRP3, POF1B, POM121L2, PON1, PON3, POTEF, POTEI, PRDM16, PROX2, PSCA, PTGDR2, PTPN20, RAB3GAP2, RAG2, RASA4,
RASD1, RBM44, RDH16, RGP1, RHOU, RHOXF2, RIPOR3, RNF112, RNF17, RNF180, RNF183, RTN4RL1, RXFP1, SDHAF1, SDSL, SEZ6L, SH3BGR, SIX2, SKOR1, SLAMF6, SLC17A8, SLC22A25, SLC25A44, SLC26A4, SLC30A2,
SLC37A2, SLC5A2, SLFN12L, SMIM31, SMYD1, SNX7, SP100, SP140, SP6, SPACDR, SPAG8, SPDYE11, SPINK4, SPINK9, SPINT4, SPP2, SPRR2F, SRGN, ST18, STX11, STYK1, STYXL2, SULT2A1, SV2B, TARM1,
TAS2R10, TCF24, TEX101, TEX11, THRSP, TLDC2, TLE6, TMED4, TMEM271, TMEM92, TMPPE, TMPRSS11A, TMPRSS13, TNIP3, TOPAZ1, TPRX1, TRAK1, TRIM32, TRPM8, TRRAP, TSPAN16, UBE2U, VN1R1, WASF3, WDR93,
WEE1, WFDC10B, XG, ZAR1L, ZGLP1, ZIC4, ZNF235, ZNF404, ZNF485, ZNF492, ZNF791, ZNF843, ZNF99, ZPBP

Silenced gene: GNRH2
